Set: SCYL2
Species: Homo sapiens
Database: Enrichr library LINCS L1000 CRISPR KO Consensus Sigs
Set type: genes differentially expressed after knockdown, knockout, mutation or overexpression of the named gene
Resource: https://maayanlab.cloud/sigcom-lincs/#/Download

Up-regulated or higher (243):
ACD, ACTC1, ADAT1, ADGRG1, AFP, AHSG, ANKRD28, ANO1, ANXA3, ANXA6, APOA2, APOB, APOLD1, AQP3, ARGLU1, ARMCX2, ARMCX6, BAMBI, BASP1, BEX1, C4BPB, CASP2, CCL19, CCL4, CCNE2,
CCP110, CD3D, CDA, CDH13, CENPE, CHD9, CHST2, CIRBP, CLDN10, CLEC7A, CLN5, CLNS1A, CMC2, COG7, CORO1A, CPA3, CSAD, CSRP2, CST7, CX3CR1, CXCL13, CYTL1, DCAF16, DDHD2, DEFB1,
DEPTOR, DERA, DHDDS, DHRS2, DHTKD1, DIDO1, DIMT1, DIO2, DMD, DMTF1, DNMT3A, DSG3, EGR3, EIF2S3, EIF4E, EIF4G1, EIF5A, EMP2, ENSA, EPCAM, ERGIC3, ESR1, FAM171A1, FCGBP, FCN1,
FGFR3, FOLR1, FUBP1, GABRE, GAPDH, GATA2, GCA, GGH, GINS2, GLI2, GLS, GNLY, GNMT, GOLGA8A, GPC3, GREB1, GSTM3, GSTT1, GYG1, GZMB, HAT1, HLF, HMG20B, HNRNPL, HSD11B2,
IFITM1, IL17RB, IL2RG, IL32, IMPA2, ITM2A, KIT, KLHL23, KRT5, LEF1, LRRC40, LTF, LUC7L3, LYZ, MAD2L1, MAN2A1, MATN2, MBNL1, MEIS1, MICB, MKNK1, MMP1, MOCS2, MPPED2, MPZL2,
MST1, MSX1, MUC5B, MYBL1, NAV2, NCAM1, NDNF, NDRG1, NDUFAB1, NDUFB7, NMU, NPIPB3, NPM1, NPTX1, NQO1, NRN1, NT5DC2, NUSAP1, NUTF2, OBSL1, OGFOD1, OGT, OLFM1, OLR1, OPN3,
PARM1, PCYOX1, PDZK1IP1, PEG3, PFKP, PFN2, PI3, PIGB, PIN1, PKP4, PLAC8, PLCB1, PNN, PRDX2, PRKCA, PRMT1, PSMD10, PSMD13, PTCH1, PTGER3, PTPRCAP, PXDN, QPRT, R3HDM4, RASA4,
REEP1, RELB, RFWD3, RFX5, RIOX2, RUFY2, RUFY3, S100A14, SCGB2A1, SCML1, SELENOP, SERPINA1, SERPINA6, SFRP1, SH3GLB2, SHROOM2, SIRT3, SLC14A1, SLC1A1, SLC25A37, SLC25A46, SLC27A5, SLC2A1, SMARCA1, SNAP23,
SNRPE, SNRPG, SORL1, SOX11, SPAG16, SPDEF, SPTSSA, SRSF11, SSR3, ST6GAL1, STAP1, STK10, STMN1, TACSTD2, TAF1D, TAL1, TARBP1, TCF4, TFF1, TFF3, THBS1, THYN1, TIA1, TMEM126B, TMEM243,
TMPRSS3, TMSB15A, TMT1A, TRAPPC3, TRH, TSC2, TUBB6, TXNIP, UBE2G2, UBL3, UBL5, UGT2B28, UQCRH, WDR76, WFDC1, XPO7, YTHDC2, ZBTB18

Down-regulated or lower (246):
PGAP3, EFNB2, DDIT3, CSF1, MAGEA3, CXCL1, COL10A1, NOTCH2, CCN3, CXCL3, TMEM158, TGFA, MKKS, HMOX1, CXCL8, NEDD9, VAV3, PALLD, GATA6, ERP29, CXCL6, GPC4, FNDC3B, GRB7, TSPAN12,
PMP22, FKBP11, PLXNB2, KCNJ2, IRS2, LPAR1, PDLIM2, FRMD4B, ABLIM1, PRR7, GPR107, HTATIP2, EIF4G3, GALC, DSE, COL5A2, CFD, FABP4, NETO2, APOD, CEACAM6, SIRPA, CITED2, EFNA1, SPAG7,
CDH6, ARHGAP29, ISG20, IL1R1, TSPAN8, PLIN2, ACP5, TENT5A, HSPA2, PRKAR2B, MAGEA6, SLC4A4, CFB, ID1, CREB1, IGFBP6, NRP1, SORBS2, SNAI2, S100P, CARMIL1, TNFSF10, INPP4B, NR4A2, OLFML2A,
TERT, PPP1R1A, RPS4Y1, NOTCH1, ABCG1, CD163, MAGEB2, HSP90B1, TSPYL5, SPON2, PGC, CEBPB, EPB41L3, POSTN, COQ8A, FRZB, CDC20, SLC16A1, CHAC1, DNAJB9, TOB1, C1S, CLGN, PRPF4, CILP,
MT1X, NPY, PLEKHM1, CXCR4, MX2, PPP1R3C, LGALS8, LTBP3, SIK1, DOCK4, SLC27A3, MBOAT7, CLIC5, HES1, ALDH1A1, PDGFRL, ME2, VEGFC, CAPN2, TSPAN4, ACTA2, SLAMF7, RNASE1, AREG, INHBA,
HSPA1A, PCDH9, IFIT3, RETREG1, NR3C1, RSAD2, GPR37, TNFAIP6, UPK1B, DNAJB2, TRAM1, SERPING1, CAST, AK1, CCL8, FABP5, TMEM164, SORBS3, SAT1, IFIT1, IFIT2, RBM47, ALDH3A1, ASPN, PCSK5,
ECM1, INHBB, OAS3, NTS, GPRC5A, CD36, LPL, FASTKD5, MYLIP, BGN, GAS1, SST, PLXND1, PLIN1, CLEC2B, ZDHHC11, MX1, TPD52, MT1E, TCN1, SRPX, ADIPOR2, CFH, MICALL1, MS4A4A,
MCOLN1, SSX1, MAGED1, MT1HL1, BCL2L13, KRT19, GLUL, CXCL2, IKBKE, HIRA, GRN, SCG2, TAGLN, DUSP5, PLAAT3, IL13RA2, OAS1, MT1H, GULP1, RAI14, MALL, HSPA5, ANXA10, PMEPA1, HMGA1,
ADH1B, DENND2D, SPINK1, PLK2, DNAJA3, CRYBG1, TBC1D31, EXT1, IGFBP2, MT1M, KRT18, CXCL5, TIMP1, FOXC1, TFPI2, SLC7A7, VTCN1, ATF3, AKAP12, TGM2, UBE3C, TRIB2, FBLN2, RNF128, IER5,
TAX1BP3, AEBP1, KDM5D, JAG1, GPX3, MAP3K5, TPPP3, SUSD6, PCNA, AGR2, NVL, ASXL2, NPTN, EREG, BTG1, FKBP1B, KIAA0930, HYOU1, MAP7, CTSA, HEY1
